Organism: Homo sapiens
Source: Enrichr library LINCS L1000 Chem Pert Consensus Sigs
Set type: genes differentially expressed after treatment with a drug or compound
Resource: https://maayanlab.cloud/sigcom-lincs/#/Download

Up-regulated or higher (246):
ABCC5, ABHD4, ACSL1, ACSL3, ACSL4, ACTA1, ACTN2, ADH7, ADIPOQ, ADO, AKR1C3, ALCAM, ALDH1A1, ALDH2, ALDH3A1, ALDH3A2, ALOX15B, ANPEP, ANXA3, AOX1, APLP2, ARG2, ARHGEF3, ATP2A2, ATP6V1D,
ATP8A1, ATXN1, BCAT1, BMP7, BTG2, BTK, C2CD2, CAP2, CCDC28B, CCDC69, CD52, CD58, CDH2, CEACAM5, CEMIP, CES1, CETN2, CFI, CKM, CLCA2, CLIC3, COQ8A, CRCT1, CRNN, CSF2RB,
CSRP3, CST1, CST4, CTNND1, CTSC, CTSV, CXCL11, DAD1, DBI, DDAH1, DEPTOR, DES, DHCR24, DHCR7, DHRS2, DNAJB9, DOK5, DSC3, DUOX1, DUOX2, EPN2, ERG28, ERH, ETFA, F2R,
F2RL1, FABP4, FABP5, FBN2, FBXL12, FBXL7, FBXO11, FDFT1, FDPS, FGFBP1, FHL1, FKBP14, FLRT3, FRY, FSD1, GATA6, GOLGA8A, GSTA4, HMGCS1, HMGN3, HOPX, HS3ST1, HSPA1A, HYOU1, IARS2,
IDH1, IDI1, IFIT1, IGF2BP3, INSIG1, ISG15, KCNJ15, KLHL4, KLHL41, KLK10, KLK11, KRT13, KRT15, KRT23, LAMP5, LAP3, LMCD1, LMO2, LPCAT4, LPIN1, LPL, LRRC17, LY96, MAGEA12, MAGEA3,
MAGEA6, MAPK13, MB, MBOAT2, ME1, MEAK7, MEIS1, MOSPD1, MSMO1, MTCL1, MTMR4, MUC16, MUC5AC, MUC5B, MYBPC2, MYH2, MYL1, MYL2, MYL3, MYOZ2, NAV3, NBEAL2, NEU1, NFASC, NHERF1,
NLRP2, NOX4, NSDHL, OXTR, PAFAH1B1, PAN2, PDLIM5, PDZD2, PDZK1, PFKM, PGM3, PHLDA1, PLCB1, PLCB4, PLXNC1, PMM2, PNMA8A, POGLUT2, PRKAR2B, PROM1, PTGIS, PTPN13, PTPRE, PTX3, PUDP,
RAB11FIP1, RAC2, RAMP1, RAP2A, RAP2B, RASGRP1, RBP1, RDH11, RECQL, RFX5, RGS4, RHCG, RHOBTB1, RPS6KA2, RTN2, S100A11, S100A14, SCD, SCGB2A1, SERPINB2, SFRP1, SGK1, SLC19A2, SLC24A3, SLC47A1,
SLN, SMPX, SORL1, SOX17, SPINK1, SPINK5, SPRR3, SQLE, ST6GALNAC5, STON1, SYT1, TCAP, TCN1, TFEC, TFF3, TGM1, TM4SF1, TM7SF2, TMEM14B, TMEM158, TMEM97, TNFRSF17, TNNC1, TNNC2, TNNI1,
TNNI2, TNNT1, TPM3, TPP1, TSPAN5, TSPAN6, TST, TTN, TXNDC9, VWF, WDTC1, WIPI1, WLS, WNT5A, WT1, YPEL5, ZDHHC11, ZDHHC13, ZFAND6, ZNF185, ZNF516

Down-regulated or lower (249):
TBX2, GUCY1A1, COL21A1, UBE2G2, COL1A2, SULT1A2, CRIP1, PCDH9, COL15A1, SLC3A1, GNA11, CSNK2A2, CTSK, MEP1A, HMOX1, ABCG2, PCOLCE, RBMX, EPHA3, CRYL1, MT1M, NINJ1, STOM, CXCL8, COL6A2,
LOXL2, MCAM, CA2, HIRIP3, PBLD, APOD, IGFBP1, MMP9, NID2, MMP1, IL7R, TCTN2, AOC1, TUBB2B, MT1HL1, TSPAN7, CDH1, ETNPPL, RAB20, ACOT9, SMAD1, MT1E, CNPY3, RNASE1, JUNB,
CD177, ECM2, SOD2, FXYD6, PRDX4, TPSB2, CPT1A, CP, TNC, LEF1, HSD11B2, CXCL5, BTG3, OLFML2B, LIF, CYBRD1, KAT6A, COXFA4L2, FKBP5, PFKL, DAAM2, CCL20, BFAR, S100A2, LTBP3,
FXYD5, MXRA8, PFKP, MMP12, CDK6, GPI, GANAB, KLF9, RPS4Y1, DHRS11, WFDC1, SPARCL1, PLPP1, COL5A2, THAP7, PLOD2, PSAT1, FXYD2, DNAJA3, PACSIN2, ELANE, TMEM176A, NOTCH3, STEAP3, PFN2,
LAMC2, ENO1, ALDOA, ADIRF, SERPINF1, MMP13, BBX, COMP, VEGFA, TUBB, MICALL1, EGLN3, TMC5, MPRIP, CHST1, CSRP1, PDE9A, CCL19, PDGFA, UBE2E3, SULT1A1, GPA33, MAGI2, DENND2D, BCAS2,
RHOC, CD34, CD14, ARPP19, PRR7, AP2M1, SCRG1, BPI, ADCY3, EIF1AY, TPSAB1, PKM, CX3CR1, LAMB3, PTGDS, U2SURP, MT1H, FAM13A, RSL1D1, SERPINI1, TOX3, ACAN, YWHAE, LIMCH1, RRP7A,
DCLK1, MTUS1, CAV1, FABP1, COL3A1, MAMLD1, PRELP, SMCO4, SDC2, FERMT2, KRT20, ENAH, GNB1, ENO2, GBP1, AGTR1, WSB1, NTRK2, NVL, AEBP1, PLSCR3, LHFPL6, SNAI2, FRZB, CCN2,
CXCL13, NKX3-1, MT1G, RBKS, TGFBI, DDX10, ASPA, SI, KRT81, NUSAP1, MXRA5, PON3, PGAM1, GPM6B, CHST15, P4HA1, COPS2, SUN2, ITGB4, BIRC3, SF3B2, ZG16, NDRG1, ISLR, PRKCD,
WWP2, NRN1, CSGALNACT1, ARPC1B, NBL1, A2M, PIP, VWA1, GPRC5A, TMEM176B, CD320, ID3, ASPH, HAT1, NFKB1, PMP22, ATP1A1, FAM107A, SIX2, CHN1, FBLN1, LYRM4, GAL, KIF22, CXCL3,
SELE, NPY, CHI3L2, SYBU, LTF, IGLL1, ADAMDEC1, ELOVL5, IL6R, ITGB2, ARG1, MT1F, IRF8, COL9A3, CCDC68, IFNGR2, CRK, SLC25A32, HSP90AB1, CXCL9, ENPEP, INHBB, IPO13, WTAP

Gene list: BW-723C86
